CRCGN016_MCF10A.TP53.M_24H:O24
Homo sapiens, Harmonizome dataset Carcinogenome Chemical Perturbation Carcinogenicity Signatures

tolazamide 11.22 um perturbation at 24 h in MCF10A.TP53.M (Carcinogenome)

Set type: small molecule perturbation
Association: gene-small molecule perturbation associations by differential expression of gene following small molecule perturbation
Measurement: gene expression by L1000 assay

Increased expression (34):
- SLC1A4 (solute carrier family 1 member 4)
- ZNF586 (zinc finger protein 586)
- BUB1B (BUB1 mitotic checkpoint serine/threonine kinase B)
- ACAA1 (acetyl-CoA acyltransferase 1)
- ZNF134 (zinc finger protein 134)
- ZNF587B (zinc finger protein 587B)
- ZNF551 (zinc finger protein 551)
- COMP (cartilage oligomeric matrix protein)
- ZIM3 (zinc finger imprinted 3)
- TBPL1 (TATA-box binding protein like 1)
- ZNF304 (zinc finger protein 304)
- NUCB2 (nucleobindin 2)
- CDCA4 (cell division cycle associated 4)
- BDH1 (3-hydroxybutyrate dehydrogenase 1)
- ZNF671 (zinc finger protein 671)
- SMNDC1 (survival motor neuron domain containing 1)
- FANCF (FA complementation group F)
- ZNF587 (zinc finger protein 587)
- CASP7 (caspase 7)
- LYRM1 (LYR motif containing 1)
- CADM1 (cell adhesion molecule 1)
- TIMM22 (translocase of inner mitochondrial membrane 22)
- SLC6A12 (solute carrier family 6 member 12)
- LNPEP (leucyl and cystinyl aminopeptidase)
- TMX2 (thioredoxin related transmembrane protein 2)
- CEBPD (CCAAT enhancer binding protein delta)
- ZNF329 (zinc finger protein 329)
- GFRA1 (GDNF family receptor alpha 1)
- ZNF548 (zinc finger protein 548)
- ZNF135 (zinc finger protein 135)
- ZNF136 (zinc finger protein 136)
- ZNF761 (zinc finger protein 761)
- TRAPPC2 (trafficking protein particle complex subunit 2)
- IFNAR1 (interferon alpha and beta receptor subunit 1)

Decreased expression (20):
- TARBP1 (tRNA guanosine 2 -O-methyltransferase TARBP1)
- NRIP1 (nuclear receptor interacting protein 1)
- CBR3 (carbonyl reductase 3)
- PIH1D1 (PIH1 domain containing 1)
- GRN (granulin precursor)
- CIAPIN1 (cytokine induced apoptosis inhibitor 1)
- P4HA2 (prolyl 4-hydroxylase subunit alpha 2)
- DGKD (diacylglycerol kinase delta)
- CDK5RAP3 (CDK5 regulatory subunit associated protein 3)
- BLCAP (BLCAP apoptosis inducing factor)
- GOLGA8A (golgin A8 family member A)
- JMJD6 (jumonji domain containing 6, arginine demethylase and lysine hydroxylase)
- GOLGA8N (golgin A8 family member N)
- AARS1 (alanyl-tRNA synthetase 1)
- ERBB2 (erb-b2 receptor tyrosine kinase 2)
- TAC4 (tachykinin precursor 4)
- RPS5 (ribosomal protein S5)
- RGS2 (regulator of G protein signaling 2)
- ABCF3 (ATP binding cassette subfamily F member 3)
- B4GALT3 (beta-1,4-galactosyltransferase 3)
